# CPC020 HCC515 6H-trichostatin a-10.0

Organism: Homo sapiens
Source: Enrichr library LINCS L1000 Chem Pert
Set type: genes differentially expressed after treatment with a drug or compound
Resource: https://clue.io/

Up-regulated or higher (92):
CCNA2, HSPH1, C11orf71, H2AX, EDA, GNAQ, CPN2, CLDN15, CCNA1, CORO1A, KCNQ1, COL1A1, KCND2, MAP3K11, FOXN3, NOTCH1, ZNF586, APBA1, DMWD, APAF1, FAM182B, SQOR, GNAI2, ELK1, WASHC3,
EXOG, HES1, MELK, GSTM1, EPOR, IPO13, HELLS, CYP1A2, TGOLN2, AP1S1, ALDOA, CLEC4A, IL6ST, ACOX3, PMAIP1, ZNF451, MAP3K4, CCR3, CLEC2B, ATP5PF, CACTIN, COPZ2, DICER1, ACADL, CYP51A1,
ARHGAP28, HELZ, CEP72, MLLT11, DPT, C2orf72, DSG2, BRD4, GFPT2, PDZD2, RETREG2, CST8, BMP10, PRCP, GNA15, BAX, CTNNA1, DGCR8, AP1S2, FAH, NRG1, GET3, HMGXB4, STK10, C1orf35,
PPIG, CA12, CLEC1B, CRISP1, ATF7IP, DNAH3, ANKRA2, ALDH9A1, ASMTL, CLCN4, CCDC59, EFR3B, CD164, ARIH1, PTPRCAP, KLHL21, C2orf68

Down-regulated or lower (80):
BMP4, GJB3, IFNGR1, FUT2, ZSCAN12, CYTH1, TP53BP1, DMAC2L, ARF6, SMNDC1, NUDT21, EHMT1, ATP6V1D, VCL, CDX1, IARS2, CCNH, NR4A3, JPT2, ZZEF1, TSR3, PHKB, FAM107A, BLNK, TBC1D1,
RAC2, KNG1, ZNF821, ALX3, SH3BP5, ASMT, NCKAP1, CLCNKB, FAM149B1, EIF1, B3GALT1, IGLV6-57, PCM1, NUSAP1, P2RY13, ITGB5, MOG, AIMP2, ITGB3BP, DIAPH1, CISD1, FBXL5, SYNE2, XBP1, CCDC81,
TUBB6, RNMT, CCL18, ARHGAP33, CTRB2, ARHGAP25, HESX1, ASGR1, ASPN, ABCF2, MYO1F, JMJD6, PARP2, ZSCAN16, AKTIP, AKR1C1, AOX1, BLOC1S1, ATP6V0C, NAV2, PPP2R5D, TCERG1, APOBEC3G, INHBE, HBB,
DDR1, API5, ATRX, CACNA1I, AHI1
